Set: PRDM2
Species: Homo sapiens
Database: Harmonizome dataset LINCS L1000 CMAP CRISPR Knockout Consensus Signatures
Description: PR domain containing 2, with ZNF domain. This tumor suppressor gene is a member of a nuclear histone/protein methyltransferase superfamily. It encodes a zinc finger protein that can bind to retinoblastoma protein, estrogen receptor, and the TPA-responsive element (MTE) of the heme-oxygenase-1 gene. Although the functions of this protein have not been fully characterized, it may (1) play a role in transcriptional regulation during neuronal differentiation and pathogenesis of retinoblastoma, (2) act as a transcriptional activator of the heme-oxygenase-1 gene, and (3) be a specific effector of estrogen action. Multiple transcript variants encoding different isoforms have been found for this gene. [provided by RefSeq, Oct 2008] (NCBI Entrez Gene Database, 7799)
Link: https://ncbi.nlm.nih.gov/gene/7799
Set type: gene perturbation
Association: gene-gene associations by differential expression of gene A following perturbation of gene B
Measurement: gene expression by L1000 assay

Increased expression (250):
GNAS, DKK1, S100A10, COQ8A, SERPINA1, MAP7, IKBKE, DHRS2, CXCL8, CEMIP, CADM1, WIF1, ERAP2, RRS1, GBP2, AUTS2, HTRA1, NUDT9, S100A11, SORL1, ECM1, CHAC1, TNFRSF10B, LEF1, CTSZ,
ADM, IFITM1, PTK2, TESC, LGALS3BP, CX3CR1, AMIGO2, MKNK2, PAM, LGALS3, CEBPB, SLC12A2, STAP2, ATF3, NHS, EPCAM, RELB, ATP5F1E, LGR5, BTF3P11, HSP90AA1, FERMT1, ELF1, PRPF4, KLK10,
THBS2, BGN, MAGEA12, ACSL5, ARPC3, BAX, IFIT3, HACD1, SCD5, KCNJ15, ADGRE1, SLCO3A1, TCF7, HSPB8, OAS1, MICAL2, TLR4, H1-0, DMAC2L, OAS2, PLAAT3, DDR2, PPM1H, CHI3L2, NEDD9,
HS2ST1, PMEPA1, ERP44, SPOCK1, VIL1, XIC, CHPT1, SMC1A, NOX1, PEBP1, TUFT1, SLC2A5, PPA1, HNRNPA0, EIF2S2, CASP4, ICA1, ATP9A, DSP, ZNF665, PLS3, SLC18A1, SPRR3, VSNL1, COL1A2,
MYO6, RPS27L, SFXN3, SVIL, PLEKHB1, KRT18, ANGPT1, MAP1LC3B, SAMD4A, EPB41L4B, FXYD5, EIF3H, SPARC, F3, COL9A3, TREM1, SPATA20, RNASET2, SPRY2, HLA-A, OAS3, ADD3, ISG15, NKX2-1, SFTPA2,
TNNC1, ATP6V1D, CAPN3, PDIA3, FN1, NDRG1, PLAUR, AREG, STC2, TNS3, TNIP1, TRPS1, PGGHG, TRAT1, GNG11, GDF15, GAP43, COL6A1, LRP8, EIF2S3, RAB29, DSC2, NEAT1, ITPKB, DDX21,
DDAH1, IFIT1, TM9SF3, DLST, IGSF1, TRAF3IP2, SLC2A1, UBB, IFRD2, GALNT2, LRP4, TNFAIP3, HIRA, LPIN1, TBX3, GATA3, ASPA, RNF114, RASA4, RBM34, NRCAM, TSC22D1, SHB, PDE8B, CKMT2,
CD200, L1CAM, RPL36, RBBP7, SLN, MAGEA3, ZNF91, LAMC2, RAB25, RIPK4, DEPTOR, COBLL1, EEIG1, ARHGEF40, HSPA1A, APOL2, BHLHE41, TIMM22, CLIC3, SMR3B, ZNF721, CHGB, TSPAN7, MAL, NIBAN1,
QPRT, AFP, DHFR, PPP2R2B, TAP1, RPS6KA3, GUSBP3, CCNI, DENND3, STAT3, TMEM243, MAGEA1, CTSB, SOX9, SLC31A2, IPO7, PPP1R13B, TG, ASB8, DDIT3, TSPYL1, HLA-B, CYP27B1, ZNF165, CTBS,
SERINC3, QPCT, SPIB, ACP6, ATP8A1, DLX2, CYB5R2, CES3, AHSG, UBE2L6, TXNIP, MAMLD1, CDKN1A, MXRA7, CXCL2, NIPAL3, NSG1, UCHL3, B3GAT1, NELFCD, PPP3R1, ASB9, OPHN1, WWC1, MYBPC1

Decreased expression (248):
TUBB6, PSIP1, JCHAIN, WDR7, CYP1B1, CFH, AKAP12, CA2, SRGN, SSBP2, CD40, ADH1B, SERPINB9, FGL2, LEPR, PLAT, HPGD, DCLK1, FIS1, FABP4, FAM3C, CDC20, ADH1C, DCN, COLEC12,
TGM2, ANPEP, SERPINB3, RPS4Y1, FKBP1B, CNN3, CDC25B, FBLN1, BASP1, RAB38, FCGBP, SCGB1D2, PON2, CFHR2, TOX3, EPHB2, CCL13, CPOX, SERPINB4, ENO2, FCGR2B, RNASE1, FCER2, TUBB2A, SIX2,
CXCL14, C1QA, COG7, LDB2, FSCN1, TMEM45A, TRIB2, ABCC5, ARNT2, PRKCB, NFATC3, NOVA1, PRKAR2B, CRABP2, PIR, SH3BGRL, AKR1B10, CD209, KANK2, DSE, HSD11B1, CYBRD1, TFPI, UGCG, TMSB15A,
MT1M, SPON1, CTSG, MGLL, CPS1, RNF138, GSDMB, MSMB, STAB1, KDM5D, RARRES2, MS4A4A, SAMSN1, PTGS2, DUSP5, ALDH1A2, BCHE, GBA1LP, CLIC2, CRYM, DAPK1, COPS7A, PLGRKT, GFOD3P, IGF1,
CYP4B1, CLCA4, PBX1, PSMD3, SLC1A1, CAV2, CIAO3, TPSAB1, PLBD1, CAV1, NETO2, SETBP1, TNFAIP8, EFEMP1, CSTA, ALDH1A3, ACP5, TMEM131, CDKN2C, THBS1, SERPINF1, GLOD4, ARID4A, LTBP4, KCTD12,
PYROXD1, FXYD6, PRG2, GNAI1, HOXB2, GOLM1, MSC, CDO1, OGN, CHP2, CDK14, PLA2G7, LIMA1, SLC25A11, ORC1, RAMP1, CD93, COL14A1, ZFHX4, ANOS1, USP7, GAS1, SLC43A3, RORA, PTGER4,
AHCYL2, S100P, STOML2, FCER1A, C1QB, CD36, ALDH1A1, ADAMTSL3, LPCAT1, GPNMB, CHRDL1, MMRN1, IGFBP2, PLAGL1, CLEC10A, ALDOB, NCAM1, AHNAK, ARL4A, BLVRB, CLEC3B, NMU, IDH1, SCNN1A, GATM,
SERPINE2, TCEAL9, IDO1, DPYD, PDGFRL, CEP68, SUB1, DMXL1, MRTFB, TCF4, GLCE, TXLNA, PMP22, CHI3L1, SEMA3C, C1orf115, ISLR, BCR, TCF12, BZW1, MED22, TMEM176B, NTS, ADAMDEC1, SLC23A2,
CP, NPY1R, MAP4K3, FKBP4, RNF167, PRKACB, CADPS2, ITGA4, CFD, RTN2, AKT1, PDE2A, PLEKHA5, TSPAN12, RAPSN, AHR, GZMA, ARMCX2, PFKM, CCR2, SLC38A6, GJA1, EGR2, MT1X, ZNF267,
UCHL1, FAT4, PLPP3, EMP3, CCL5, PCK1, RNASE6, MT1E, PI4KA, ETNK1, BMAL2, VKORC1, AGTR1, BAD, ARID1A, PDGFD, KCTD3, BCL2, ALDH3A1, STOM, CLCA2, AADAC, CYFIP2
